Organism: Homo sapiens
Source: Enrichr library LINCS L1000 Chem Pert
Set type: genes differentially expressed after treatment with a drug or compound
Resource: https://clue.io/

Up-regulated or higher (49):
AKR1C1 AKTIP ALDH1L1 ALDH6A1 AMZ2 ANXA7 ARHGAP32 ARHGAP33 ART3 ARTN ASMT ATP2A3 ATP2B1 CD58 CEP85 CES2 CIAPIN1 CIB2 CISD1 CLDN7 CXCL2 DEXI DIAPH1 DOK4 DRD1
ELK4 FMO2 GINS2 GNAT1 GNL3L GRN HADHB HTR3A ITGB5 KDSR KEAP1 MELK PRKAR1A PRKAR1B PRKCD PTK2B RAC2 RMC1 RNPS1 RRAGA SESN1 SGF29 SORBS3 TLE1

Down-regulated or lower (48):
- ADD3 (adducin 3)
- AKAP13 (A-kinase anchoring protein 13)
- ALOX5AP (arachidonate 5-lipoxygenase activating protein)
- ALPK1 (alpha kinase 1)
- AOX1 (aldehyde oxidase 1)
- ASB4 (ankyrin repeat and SOCS box containing 4)
- ATP2B2 (ATPase plasma membrane Ca2+ transporting 2)
- BMP7 (bone morphogenetic protein 7)
- CCNC (cyclin C)
- CHML (CHM like Rab escort protein)
- COPZ1 (coat protein complex I subunit zeta 1)
- DECR2 (2,4-dienoyl-CoA reductase 2)
- DNAJB4 (DnaJ heat shock protein family (Hsp40) member B4)
- DSN1 (DSN1 component of MIS12 kinetochore complex)
- DTNA (dystrobrevin alpha)
- EID1 (EP300 interacting inhibitor of differentiation 1)
- ELAVL1 (ELAV like RNA binding protein 1)
- EYA2 (EYA transcriptional coactivator and phosphatase 2)
- FOXG1 (forkhead box G1)
- FUT1 (fucosyltransferase 1 (H blood group))
- GABPB1 (GA binding protein transcription factor subunit beta 1)
- HAVCR1 (hepatitis A virus cellular receptor 1)
- HFE (homeostatic iron regulator)
- HMOX1 (heme oxygenase 1)
- IDUA (alpha-L-iduronidase)
- KCNK5 (potassium two pore domain channel subfamily K member 5)
- KDR (kinase insert domain receptor)
- KLHL26 (kelch like family member 26)
- KRIT1 (KRIT1 ankyrin repeat containing)
- LILRB3 (leukocyte immunoglobulin like receptor B3)
- LOC100508797
- LPCAT4 (lysophosphatidylcholine acyltransferase 4)
- MVB12B (multivesicular body subunit 12B)
- NPHP4 (nephrocystin 4)
- NRG1 (neuregulin 1)
- NRSN2 (neurensin 2)
- NRTN (neurturin)
- PCNA (proliferating cell nuclear antigen)
- PPAN (peter pan homolog)
- PPIB (peptidylprolyl isomerase B)
- PREPL (prolyl endopeptidase like)
- PTPRJ (protein tyrosine phosphatase receptor type J)
- RELB (RELB proto-oncogene, NF-kB subunit)
- SMYD3 (SET and MYND domain containing 3)
- SYT11 (synaptotagmin 11)
- TBC1D1 (TBC1 domain family member 1)
- WASHC3 (WASH complex subunit 3)
- ZNF83 (zinc finger protein 83)

Gene set: CPC015 HEPG2 6H-quinidine gluconate-10.0
